Gene list: CC-04-WK34_10uM
Species: Homo sapiens
Database: Harmonizome dataset NIBR DRUG-seq U2OS MoA Box Gene Expression Profiles
Description: Dose=10uM, Brompheniramine, Histamine Receptor Antagonists targeting HRH1 (Novartis, 6834)
Link: https://pubchem.ncbi.nlm.nih.gov/compound/6834
Set type: drug perturbation
Association: gene-drug perturbation associations by differential expression of gene following drug perturbation
Measurement: gene expression by RNA-seq

Increased expression (15):
RPL31 PPDPF RPLP1 PRRX2 SERP1 MYL6 PGP CDC20 PRKCZ HSPB1 RHOG UQCC2 TNNT1 TUBB4B RPL18A

Decreased expression (1):
ATP6AP1
